# OE-75-WF43_1uM

Organism: Homo sapiens
Source: Harmonizome dataset NIBR DRUG-seq U2OS MoA Box Gene Expression Profiles
Set type: drug perturbation
Association: gene-drug perturbation associations by differential expression of gene following drug perturbation
Measurement: gene expression by RNA-seq

Dose=1uM, 8-(2-(3,5-Dimethylpiperazin-1-yl)-4- targeting EED (Novartis, 139346228)

Increased expression (23):
- ATP6V0B (ATPase H+ transporting V0 subunit b)
- MYL2 (myosin light chain 2)
- GAPDH (glyceraldehyde-3-phosphate dehydrogenase)
- RPS15 (ribosomal protein S15)
- CRYAB (crystallin alpha B)
- RHOG (ras homolog family member G)
- C19orf33 (chromosome 19 open reading frame 33)
- RPL31 (ribosomal protein L31)
- TMEM258 (transmembrane protein 258)
- LGALS1 (galectin 1)
- FAU (FAU ubiquitin like and ribosomal protein S30 fusion)
- TNNI3 (troponin I3, cardiac type)
- BLOC1S1 (biogenesis of lysosomal organelles complex 1 subunit 1)
- TRAPPC1 (trafficking protein particle complex subunit 1)
- PHPT1 (phosphohistidine phosphatase 1)
- VPS28 (VPS28 subunit of ESCRT-I)
- PSMC3 (proteasome 26S subunit, ATPase 3)
- MZT2B (mitotic spindle organizing protein 2B)
- ELOB (elongin B)
- RPL28 (ribosomal protein L28)
- HMOX2 (heme oxygenase 2)
- UBA52 (ubiquitin A-52 residue ribosomal protein fusion product 1)
- NAA38 (N-alpha-acetyltransferase 38, NatC auxiliary subunit)

Decreased expression (7):
TXNDC5, GOLGA4, CPA4, LRRC37B, ISCU, PHF20L1, HNRNPA2B1

Link: https://pubchem.ncbi.nlm.nih.gov/compound/139346228
